Organism: Homo sapiens
Source: Harmonizome dataset DeepCoverMOA Drug Mechanisms of Action
Set type: drug perturbation
Association: gene-small molecule associations by differential expression of gene following small molecule perturbation
Measurement: protein expression by mass spectrometry

High expression (99):
FGB, UST, CYP24A1, ANKEF1, CYP51A1, TMEM67, ZNF675, SLC29A2, AHR, PEX12, REV3L, FJX1, REX1BD, ABITRAM, RUFY3, MFAP3L, HECA, ZMYND19, CNST, UPP1, SEMA3C, RNF139, IFITM3, KICS2, CD63,
SYDE1, PLIN2, C8orf76, ZNF8, ARRDC1, VMA12, ENC1, PHF1, RPS26, ZNF714, PIGX, FBXO46, TESC, HOXB9, RETREG3, PCGF5, RETSAT, CCNG1, RBMXL2, MYOM2, ONECUT2, ENPP1, B3GALNT2, ATP2C2, ADCY9,
SLC38A7, FAM120C, ASAH1, ZNF189, TSPAN3, SNX33, NEK2, CSRNP1, USP48, GIN1, FAR1, PCYOX1L, ODAD2, SKIL, CREBZF, BACE2, KLHDC10, WHR1, GPCPD1, ADCY5, ARHGAP28, SON, SLC2A13, ZNF888, CDS2,
SLC43A2, CCDC9, SLC43A3, ANKRD13C, PSMB9, OSER1, SLC39A14, BET1L, NR4A1, SPTB, LDAF1, CSNK1G1, P3H4, TCF7L2, ZNF513, AMOTL2, GRAMD1A, LIPA, CMTM4, EPHB3, DNAH5, FAM171A2, ABHD13, MED30

Low expression (100):
YPEL5 RCBTB1 ADGRF1 MARCHF7 CMC1 B2M VAV1 TTLL4 PLEKHH2 SLC38A12 FGFBP1 ADGRG6 RETREG1 ERMARD PTPRD CACNA1E ALDH1A3 UNC80 ZFYVE28 PIWIL2 ZFP30 ZBTB4 RMDN2 PPARG BTBD3
CDK6 CPPED1 HINFP JPT1 CES2 NR2F2 NCOR1 DNM1 CPOX ANKRD36C ALDH1A1 CDA PLK4 ENTR1 PRAG1 SMAD3 LEPROTL1 AKAP12 MYT1 TRAPPC6A TRIML2 HYCC2 LRRK1 PTPDC1 SHANK3
EIF3C EPB41L5 DNAH2 SPTBN5 KLHL9 TPK1 ZNF552 LYSMD2 GAREM1 H2AC18 DENND3 H2BC26 EMP3 NUDT18 MED22 LUC7L2 DHRS2 DBNL GALNT6 FBXL17 TXNDC15 AURKAIP1 CALU ZNF566 KCTD12
DLG1 STMN2 SMO TPST1 CDC14A GPRASP2 SOS2 SAYSD1 CALHM2 KSR2 PPP2R5B KLF2 F10 TMSB10 TACSTD2 ZBTB43 KMT2C B4GALNT1 NFKBIE LSM3 CLDND1 ODF2L ZNF428 RASA2 ACTN3

Set: SB 334867
Link: https://pubchem.ncbi.nlm.nih.gov/compound/6604926
